guaifenesin-2569
Homo sapiens, Harmonizome dataset CMAP Signatures of Differentially Expressed Genes for Small Molecules

Set type: small molecule perturbation
Association: gene-small molecule associations by differential expression of gene following small molecule perturbation
Measurement: gene expression by microarray

Increased expression (95):
- ADRA2C (adrenoceptor alpha 2C)
- AHCYL2 (adenosylhomocysteinase like 2)
- ALS2CL (ALS2 C-terminal like)
- AP1M2 (adaptor related protein complex 1 subunit mu 2)
- APBB2 (amyloid beta precursor protein binding family B member 2)
- ATP1A3 (ATPase Na+/K+ transporting subunit alpha 3)
- ATP6V0A2 (ATPase H+ transporting V0 subunit a2)
- BMP7 (bone morphogenetic protein 7)
- C1QTNF1 (C1q and TNF related 1)
- CAPN9 (calpain 9)
- CD52 (CD52 molecule)
- CDC25C (cell division cycle 25C)
- CDO1 (cysteine dioxygenase type 1)
- CEACAM3 (CEA cell adhesion molecule 3)
- CNGB3 (cyclic nucleotide gated channel subunit beta 3)
- COPE (coat protein complex I subunit epsilon)
- COQ7 (coenzyme Q7, hydroxylase)
- CTBP2 (C-terminal binding protein 2)
- DDR1-DT (DDR1 divergent transcript)
- DMBT1 (deleted in malignant brain tumors 1)
- DUSP4 (dual specificity phosphatase 4)
- EDA (ectodysplasin A)
- EMID1 (EMI domain containing 1)
- EPCIP (exosomal polycystin 1 interacting protein)
- ERICH1 (glutamate rich 1)
- FADS3 (fatty acid desaturase 3)
- FBXW10B (F-box and WD repeat domain containing 10B)
- FGFR2 (fibroblast growth factor receptor 2)
- G3BP1 (G3BP stress granule assembly factor 1)
- GALNT8 (polypeptide N-acetylgalactosaminyltransferase 8)
- GATM (glycine amidinotransferase)
- GHRHR (growth hormone releasing hormone receptor)
- GNG13 (G protein subunit gamma 13)
- GRIP2 (glutamate receptor interacting protein 2)
- GUCY1B1 (guanylate cyclase 1 soluble subunit beta 1)
- H2BC4 (H2B clustered histone 4)
- HAB1
- HCN4 (hyperpolarization activated cyclic nucleotide gated potassium channel 4)
- HFE (homeostatic iron regulator)
- HIF1AN (hypoxia inducible factor 1 subunit alpha inhibitor)
- HTR1E (5-hydroxytryptamine receptor 1E)
- ITIH2 (inter-alpha-trypsin inhibitor heavy chain 2)
- KHDRBS1 (KH RNA binding domain containing, signal transduction associated 1)
- KLF3 (KLF transcription factor 3)
- LAMA4 (laminin subunit alpha 4)
- LARP7 (La ribonucleoprotein 7, transcriptional regulator)
- LHFPL2 (LHFPL tetraspan subfamily member 2)
- MAB21L4 (mab-21 like 4)
- MAPK8 (mitogen-activated protein kinase 8)
- MAX (MYC associated transcriptional regulator X)
- MBD2 (methyl-CpG binding domain protein 2)
- MIR9-1HG (MIR9-1 host gene)
- MR1 (major histocompatibility complex, class I-related)
- NANOG (Nanog homeobox)
- NCAPH2 (non-SMC condensin II complex subunit H2)
- NF2 (NF2, moesin-ezrin-radixin like (MERLIN) tumor suppressor)
- NID1 (nidogen 1)
- NIPAL2 (NIPA like domain containing 2)
- NLK (nemo like kinase)
- NPY6RP (neuropeptide Y receptor Y6, pseudogene)
- PACC1 (proton activated chloride channel 1)
- PARP3 (poly(ADP-ribose) polymerase family member 3)
- PCLO (piccolo presynaptic cytomatrix protein)
- PDE4DIP (phosphodiesterase 4D interacting protein)
- PDE7B (phosphodiesterase 7B)
- PDGFRA (platelet derived growth factor receptor alpha)
- PLK3 (polo like kinase 3)
- PLXNA3 (plexin A3)
- PRB1 (proline rich protein BstNI subfamily 1)
- PRUNE2 (prune homolog 2 with BCH domain)
- RRP12 (ribosomal RNA processing 12 homolog)
- RTN2 (reticulon 2)
- RXRA (retinoid X receptor alpha)
- SLAMF8 (SLAM family member 8)
- SLC11A1 (solute carrier family 11 member 1)
- SLC35F6 (solute carrier family 35 member F6)
- SLITRK5 (SLIT and NTRK like family member 5)
- SMPD3 (sphingomyelin phosphodiesterase 3)
- SNCA (synuclein alpha)
- SSPN (sarcospan)
- STAB2 (stabilin 2)
- STAG3 (STAG3 cohesin complex component)
- TFDP2 (transcription factor Dp-2)
- THEM6 (thioesterase superfamily member 6)
- TIMELESS (timeless circadian regulator)
- TRO (trophinin)
- TUSC3 (tumor suppressor candidate 3)
- UBE2I (ubiquitin conjugating enzyme E2 I)
- UNC13A (unc-13 homolog A)
- VPS9D1 (VPS9 domain containing 1)
- XPNPEP1 (X-prolyl aminopeptidase 1)
- ZFHX4 (zinc finger homeobox 4)
- ZMIZ2 (zinc finger MIZ-type containing 2)
- ZNF280B (zinc finger protein 280B)
- ZNF287 (zinc finger protein 287)

Decreased expression (100):
PHKG2, LY6D, ARID5A, BCORL1, PIK3R2, POM121, ATP8B2, SLC8B1, ZNF468, TPST1, UPB1, ANKRD13C-DT, MTHFSD, PIAS3, H2AC14, WDR33, RRAS, ZNF280A, TXNDC15, PTGIR, ARID3B, STEEP1, XPNPEP3, ZMYM1, POM121L2,
ELOA2, ZNF426, CPS1, NOL12, ARSB, TFAP4, GCH1, CELP, RIGI, HSPA2, DUSP2, LAX1, FOXRED2, ABCC2, GPR68, TMEM212, CCT6B, TMEM53, CDR2L, RAB33A, KDM5C, ABCA5, CPPED1, HAMP, OCEL1,
PMP22, CDHR2, PDE6C, MYBL1, CDC37L1, ZNHIT2, DNAJC1, POLL, H2BC15, PLEKHG6, TESK2, ADTRP, VANGL1, GPR137B, CHML, RNF2, FGF6, KMT5A, SLC44A1, LDAF1, TWSG1, ZNF76, CTSO, ZBTB25, LOXL3,
UCN, ACVR1, PHC1, SLC3A1, ZNF16, MTSS2, RAB33B, LTBP3, GNA12, MINAR1, MYH15, CKB, MRAS, LOC100287590, MFSD11, ME3, GSDME, ITPKC, AGPAT3, GBA1LP, CSNK1G3, TRMT9B, TRMT13, DNMT3B, SULT1B1
